Organism: Homo sapiens
Source: Enrichr library LINCS L1000 Chem Pert
Set type: genes differentially expressed after treatment with a drug or compound
Resource: https://clue.io/

Up-regulated or higher (43):
- SNCA (synuclein alpha)
- TCERG1 (transcription elongation regulator 1)
- BCR (BCR activator of RhoGEF and GTPase)
- ZNF79 (zinc finger protein 79)
- EZH2 (enhancer of zeste 2 polycomb repressive complex 2 subunit)
- CAV2 (caveolin 2)
- ADH5 (alcohol dehydrogenase 5 (class III), chi polypeptide)
- CTF1 (cardiotrophin 1)
- DYNC2LI1 (dynein cytoplasmic 2 light intermediate chain 1)
- UBE2C (ubiquitin conjugating enzyme E2 C)
- PRCP (prolylcarboxypeptidase)
- CCL25 (C-C motif chemokine ligand 25)
- RBM15B (RNA binding motif protein 15B)
- KIF5C (kinesin family member 5C)
- ALDH7A1 (aldehyde dehydrogenase 7 family member A1)
- MPIG6B (megakaryocyte and platelet inhibitory receptor G6b)
- ZNHIT6 (zinc finger HIT-type containing 6)
- DECR2 (2,4-dienoyl-CoA reductase 2)
- ITGA7 (integrin subunit alpha 7)
- UBQLN2 (ubiquilin 2)
- PTK2B (protein tyrosine kinase 2 beta)
- FERRY3 (FERRY endosomal RAB5 effector complex subunit 3)
- DR1 (down-regulator of transcription 1)
- SLC25A13 (solute carrier family 25 member 13)
- CD40 (CD40 molecule)
- CLEC4A (C-type lectin domain family 4 member A)
- C5 (complement C5)
- ANP32A (acidic nuclear phosphoprotein 32 family member A)
- CDHR1 (cadherin related family member 1)
- FBXO9 (F-box protein 9)
- ASRGL1 (asparaginase and isoaspartyl peptidase 1)
- ZNHIT2 (zinc finger HIT-type containing 2)
- ALG8 (ALG8 alpha-1,3-glucosyltransferase)
- HACD3 (3-hydroxyacyl-CoA dehydratase 3)
- CAP2 (cyclase associated actin cytoskeleton regulatory protein 2)
- HSD17B11 (hydroxysteroid 17-beta dehydrogenase 11)
- DICER1 (dicer 1, ribonuclease III)
- LAMA2 (laminin subunit alpha 2)
- ZNF783 (zinc finger protein 783)
- GZMA (granzyme A)
- CCND2 (cyclin D2)
- TAF1A (TATA-box binding protein associated factor, RNA polymerase I subunit A)
- VWA7 (von Willebrand factor A domain containing 7)

Down-regulated or lower (25):
- FKBP4 (FKBP prolyl isomerase 4)
- GNPAT (glyceronephosphate O-acyltransferase)
- ARSD (arylsulfatase D)
- CLEC1B (C-type lectin domain family 1 member B)
- HRH3 (histamine receptor H3)
- TMEM267 (transmembrane protein 267)
- EML3 (EMAP like 3)
- CD81 (CD81 molecule)
- AOX1 (aldehyde oxidase 1)
- PYY (peptide YY)
- ALDOA (aldolase, fructose-bisphosphate A)
- LDLRAP1 (low density lipoprotein receptor adaptor protein 1)
- CREBL2 (cAMP responsive element binding protein like 2)
- DUSP7 (dual specificity phosphatase 7)
- BEX4 (brain expressed X-linked 4)
- ALDH9A1 (aldehyde dehydrogenase 9 family member A1)
- CCND3 (cyclin D3)
- ADD3 (adducin 3)
- BHLHE40 (basic helix-loop-helix family member e40)
- DCAF6 (DDB1 and CUL4 associated factor 6)
- EP300 (EP300 lysine acetyltransferase)
- ANKRD12 (ankyrin repeat domain 12)
- SPR (sepiapterin reductase)
- LDHC (lactate dehydrogenase C)
- DSN1 (DSN1 component of MIS12 kinetochore complex)

Set: CPC016 A375 6H-malonoben-10.0
